Gene set: Genes Up-Regulated In Astrocytes Of HdhQ111 Vs HdhQ20 PMID32681824
Species: Homo sapiens
Database: Enrichr library HDSigDB Human 2021
Study: PMID:32681824
Set type: gene signatures collected for Huntington's disease research
Resource: https://www.hdinhd.org/

Genes (128):
PTPRN2, DISP2, PDZD8, DOCK10, PRR36, SNAP25, SLC6A1, PRPF8, SHANK1, CANX, LMBRD1, PCDH7, HTR5A, SPRN, PIK3CD, RIMS1, KCNG1, DHX9, SYT1, RASGRF1, APLP2, WDR44, STMN2, STAC2, KCNJ9,
STXBP1, FNIP1, SORL1, PCDHB6, PTPRR, PGM2L1, TMEM178B, INA, KTN1, GABRA3, NECTIN4, SILC1, ADGRL3, HSPA13, NCAM1, PTPN3, AK5, GRIA2, SYN1, CSRNP2, VPS13C, PTCHD4, GPM6B, NTNG1, HERC2,
EML4, ASTN1, DPP10, DSCAM, NEXMIF, WDR37, CORO1A, ANKRD34C, LAMP1, NF1, DGKG, BIRC6, ITGAV, REV3L, GPM6A, ATP2A2, GABBR2, GLG1, FAIM2, LINGO1, CDK5R1, GAS2L3, RAB3A, PTPRS, GANAB,
HECTD4, CPEB4, ADCY1, GPR155, INSIG1, RPRM, ZNF329, TRPM2, CNTN1, NRCAM, RUNX2, SCN1A, STUM, GLS, SNX13, VSNL1, GRIN2B, CELSR2, LPL, TTC9B, NAPB, LRP8, NRXN1, CHL1, MYCBP2,
LRP1B, ELAVL4, OLFM3, SERINC1, CPE, KIDINS220, B3GALNT1, CDH6, GABRA1, WDFY3, KCNA1, CLPTM1L, CD34, SLC4A7, KIF1A, NPY1R, BEND6, DNM1, SYT7, SULF2, SEMA3A, KCNJ3, ATP1A3, CDS2, NCAN,
GNG3, BPNT2, RFTN1
